Gene list: GPR176 knockdown 96h HA1E
Species: Homo sapiens
Database: Enrichr library L1000 Kinase and GPCR Perturbations
Set type: genes differentially expressed after knockdown, knockout, mutation or overexpression of the named gene
Resource: https://clue.io/

Up-regulated or higher (300):
ABCD1, ABLIM3, ACP3, ACTA2, ACTL6B, ADAMTSL4, ADCY2, ADGRG3, ADRB1, AFDN-DT, AGRP, AMOT, ANGEL1, ANKRD26, AP1G1, AP3B2, APLNR, ARRB2, ARSA, ATOSB, ATP2B3, ATP6V0A4, ATXN3L, AVPR1B, B3GNT3,
BCAP29, BMP3, BRAF, C1orf21, C8orf44, CACNA1D, CACNG1, CACNG5, CAMK1D, CAMKK2, CCAR2, CCR4, CCZ1B, CD1B, CD1C, CD55, CDH8, CDK3, CDKL1, CEBPG, CHM, CNTN2, CNTN6, COL11A2, COL19A1,
COQ8B, CYBC1, CYP7A1, DDX17, DDX3X, DHRS7B, DHX8, DNAJA3, DNM3, DOCK9, DSTYK, DUS4L, DYSF, EDA2R, EFS, ELP6, EPB41L5, ERC1, EXO5, FAM110B, FCAR, FKRP, FNTB, FOXE3, FSHR,
G6PC2, GABRR1, GCA, GHRHR, GMIP, GPR173, GPR50, GPR6, GPR75, GRIA3, GRK2, GRK3, GRK4, GUCY2F, HADHB, HDHD5, HNF4G, HYOU1, IFNA10, IFNA21, IFNGR1, IL1RAPL2, IL3, JAK1, JPH3,
KALRN, KANSL3, KCNB1, KCNB2, KCND2, KCNMB3, KCNV1, KHDRBS2, KLHL22, KRT12, LATS1, LIMS3, LOC100130741, LOC100287590, LRP8, LRRC1, LYZL6, MAFK, MAGEC3, MAP1A, MAPK4, MAPRE3, MAU2, MCF2, MCPH1,
MDK, MEGF6, METTL8, MFAP3L, MIP, MKRN3, MMACHC, MRM1, MRM3, MTHFSD, MTNR1A, MTREX, N4BP3, NACAD, NDST2, NEUROG2, NKX6-1, NOTCH1, NRIP2, NUDT13, OR2B6, OR2F1, ORAI3, PAFAH2, PATJ,
PAX4, PCDHB1, PDE4C, PDE4DIP, PDK2, PEX1, PEX16, PEX7, PF4V1, PGF, PGPEP1, PGS1, PHLDA3, PIEZO1, PITPNM3, PJA1, PLAAT2, POLL, POLQ, POU6F1, PPP1R37, PPP6R2, PRAMEF10, PREPL, PREX2,
PRICKLE3, PRIM2, PRKAB2, PRKD1, PRR15L, PSG11, PTPRB, PTPRC, QRSL1, RAB32, RAB33A, RABGGTB, RAPGEF4, RASA2, RBPJ, RECK, RFPL1S, RGS12, RINT1, RIT2, RLBP1, RNASEH2B, RNF19B, RNF216, RNFT1,
RORB, RPE65, RPL10, RRAD, RRP12, SAMSN1, SCN3B, SCRN3, SEPTIN11, SGSM3, SH2D3C, SH3BGRL, SIAH1, SIN3B, SLC17A5, SLC22A8, SLC27A3, SLC34A1, SLC38A10, SLC39A2, SLC39A9, SLITRK2, SMAD9, SMIM8, SMNDC1,
SMR3B, SNX29, SP2, SPAG11A, SPATA7, SPINT3, SPRING1, SPSB3, ST6GALNAC4, ST7L, STEAP1B, STK32B, STK38, SYN3, SYPL1, TAAR3P, TAB1, TAPBP, TBC1D31, TBC1D8B, TBR1, TBX10, TBX6, TCFL5, TCP11,
TEAD3, TERF2IP, TESPA1, TMA16, TMEM144, TMEM254, TMLHE, TMPRSS2, TNFSF10, TNFSF11, TNFSF18, TOX, TOX4, TREM1, TRHR, TRIM2, TSFM, TTI2, TUB, TWF1, UBE2B, UBQLN4, UGGT2, ULBP1, VAC14,
VAV2, VNN3P, VPS45, YIPF4, ZBTB6, ZBTB7C, ZFAND1, ZFP30, ZFP37, ZIC4, ZKSCAN8, ZMYND8, ZNF112, ZNF12, ZNF132, ZNF175, ZNF222, ZNF365, ZNF407, ZNF43, ZNF611, ZNF623, ZNF701, ZNF79, ZZZ3

Down-regulated or lower (300):
NBAS, SRBD1, F2RL1, ARCN1, ABTB2, ECE2, NRL, STARD3, ZNF862, ANAPC1, PIMREG, RPN1, DDX43, SCAMP1, NOS3, RIF1, SCAMP2, LAGE3, PEPD, RNF40, RPS6KA3, SH3TC2, RPS6, DNAI1, PRKAG1,
LAMTOR2, HDLBP, POU4F2, KRT85, CRYGD, FTCD, POMT1, HTR7, CUBN, KRT37, CLUHP3, CDK13, UBE4A, SPAG5, RCOR3, ALG8, MAGED2, ARAP2, NDUFA7, ATP11A, DNAJC1, RPL17, UPK3B, KHDRBS1, MTNR1B,
RNF187, RIPOR2, CCDC186, VAMP7, GAPVD1, PRX, FMO5, AFF3, PHTF2, MAP2K1, PKNOX1, EEF1AKMT2, ATXN7L1, DMAC2, THOC7, BAD, TAF1D, DPY19L1, ARMH3, LPCAT3, IGF1R, OGDHL, PRPF40A, NECTIN1, PARD3,
CPNE6, CCDC33, GEMIN4, CEP170B, CLN6, PTPN6, GMEB2, MAP3K9, RBPMS, MEOX1, EZH2, FZD8, ROR1, SLIT3, TIMELESS, MTOR, TMEM94, PIK3R5, SNAPC2, RPL37, RPL14, BCL2L1, RUNX2, DUSP2, LGALS13,
KCNJ12, GUCY2D, MBIP, IMMT, CUEDC1, SGCG, SCAMP4, KHSRP, PAQR4, PCBP4, EXOC6B, SUPT5H, NFKB1, SEMA3B, TUBBP5, SLC35A3, BLTP2, STMN1, SNX17, CDK5R2, PFDN1, SCGB1D1, PCDHA3, FAM66D, CRYBB3,
TPI1, HLA-DOA, MTTP, MLN, ZNF528, PCDHA5, BCL2, DDAH1, SLC25A11, PROC, BMAL1, SIGLEC1, SMG5, WASF2, MAST2, SCAND2P, CASKIN2, DHFR, PTCH2, MIS12, FAM120C, MSI1, SLC33A1, NDST1, POLR1E,
DVL3, CENPM, UNKL, DDX23, SLC38A12, WDR4, PDS5A, PSMD2, FGGY, SPTLC3, SNRNP35, NOX5, EMC6, SLC2A8, UBOX5, CLDN15, KPNA6, DMRT1, HTR6, C11orf24, PI4KB, TYMS, FAIM2, LCAT, CDC42EP4,
SHPK, RPL37A, MYF5, RXYLT1, HUNK, HERC3, RSU1, TRAF2, EXOSC7, PPIB, ATP5MC1, FGFR4, GSS, MTMR12, PPARD, GABRR2, COQ3, SECISBP2L, UQCRC1, RFC4, NAA35, RND1, GRWD1, POLE, GTF2A2,
RAE1, TNFRSF11B, POLG, BAG1, LARGE1, CPS1, VEZF1, PODXL2, SFXN1, KLHL20, RSPH14, CLCNKB, MIA2, LINC03124, CDK5R1, CACNA1B, SMARCC1, NPPB, LSM14A, LRP3, PIWIL2, UBE2I, ANKS1A, QPCTL, C13ORF41,
BUD31, ZFP64, NPHP4, PITRM1, ESYT1, FANCC, NOL10, NRF1, CCDC51, UNG, RECQL5, HCG9, C12orf43, COX16, ASIC3, RPL12, RNF6, NXN, FASLG, ZNF205-AS1, ZNF771, BLMH, TM9SF1, AVEN, PRKAR1A,
UCN, HNRNPM, LILRA1, PWP1, DPP3, TGFA, PIK3R2, SLC12A4, SLC6A20, KLHL18, RETSAT, KPNA1, ZDHHC14, SH2D1A, TMEM43, UMPS, PCNA, SNW1, NAT8, ORMDL2, NPAT, CFAP74, NR3C1, BRD3OS, ABI2,
TLL2, NFATC1, ACBD4, GTF2F1, RAB22A, FKBP10, RORA, TUBA4A, HYAL2, CCDC198, ZDHHC3, CAP1, FASTKD2, ATP6V0A1, URB2, TUBB6, TXN2, CSTF1, KBTBD4, SPTBN4, FRMD8, HOXD10, IL16, GDPD2, MPZL1
